Set: Redundant Tead C2C12 Myoblast GSE82192 1
Species: Mus musculus
Database: Enrichr library RNAseq Automatic GEO Signatures Mouse
Study: GSE82192
Set type: genes differentially expressed between conditions of a GEO RNA-seq study

Up-regulated or higher (250):
Zfp784, Lzts2, Cbx7, Zfp456, B9d2, Zc2hc1a, Tmem164, Slc2a9, Dennd2b, Six5, Prkcd, Osr1, Rev3l, Cyb561, Gm10689, 2810021J22Rik, Rdm1, Irf2bpl, Slc35b2, Arl14epl, Serpinb1b, Snx22, Dnaaf19, Gm10941, Vipr1,
Gm14519, Syt6, Ggcx, Lrrk1, Ccdc167, Sp4, Mettl21a, Hook2, Trim26, Kif26b, Zfp212, Hmcn2, Atxn7l1, Zfp947, Slc16a4, Atxn7l3, Tead3, Zfp646, Tanc1, Scn7a, Acot12, Fgfr1, Gch1, Zfp874a, Zfp119b,
Csnk1g3, Kctd6, Pskh1, Zfp964, Gabrb2, Zfp677, Zfpm2, Bcl2, Zfp809, Mbtd1, Cep15, Akt3, Cav2, Vgll2, Sir2l1, Smad5, Fgf7, Galk2, Inpp5e, Ebpl, Fut9, Agbl3, Otud5, Foxo1, Zbtb5,
Ip6k1, Ptpre, Mthfs, Bmal1, Raph1, Rap1gds1, Mmaa, Zfp12, Tet3, Ift20, Zfp869, Lclat1, Rgs2, Sec62, Il12a, BC022687, Bach2, Ift46, Atp6v1b2, Foxk1, Cggbp1, Gprasp3, Morf4l1, Kctd15, Gatd1,
Itga4, Tbc1d5, Dusp7, Fndc10, Azi2, Gxylt2, Zdhhc17, Myo6, Smoc1, Fbxl20, Hpgd, Dctn4, Ppp2r5a, Parp8, Fbxl3, Rtkn2, Ip6k2, Zfp217, Zfp1, Nmrk1, Bbs4, Sfrp2, Kif21b, Prr5l, Zkscan6,
Slc26a2, Mynn, Slc40a1, Rgs14, Ski, Zmym5, Zfp715, Alpk2, Bmf, Zfp74, Zkscan3, Cables1, Avl9, Irak2, Dlc1, Kdm4a, Rnd3, Sec11c, Usp3, Ajuba, Tph2, Mchr1, Six4, Bbs10, Acvr1,
Lpar1, Chchd2l2, Neo1, Tns4, Mfap3l, Slc7a4, Slx1b, Fam117a, Gfod1, Aftph, Alg2, Irs2, Clu, Pnrc2, Slc38a6, Glt28d2, Rnf167, Yipf5, Phf7, Cadm1, Arpc1a, Gipc2, Prss23, Thbd, Dcp1b,
Hp1bp3, Tgfb2, Gm9354, Zfp433, Dtwd1, Marchf8, Cbfb, Cst3, Tcim, Epc1, Lims1, Grcc10, Tada3, Parp16, Ift70b, Copa, Mims2, Mppe1, Zfp62, Ripor2, Tpbg, Entpd7, Akap7, Gm6443, Adora2a,
Pla2g7, Gm3055, Vgll4, Lgalsl, Zfp944, Slc25a51, Edn1, Krt8, Nr3c1, Cebpa, H3f3a, Ankrd13c, Cish, Cdkl2, 1700123O20Rik, Zfp260, Robo2, Manba, Btg1, Rsph9, Elf2, Vkorc1, Tceanc, Tmtc2, Gm16409,
Cln3, Rnf34, Pdgfb, Adra1d, Adgrl2, B3galt4, Edc3, Zcwpw1, Epha7, Pde4d, Zfp113, Lbh, Tcf7l2, Dalrd3, Kctd20, Ctnnb1, Septin7, Myl9, Bcl2l11, Smad2, Max, Gpbp1l1, F2r, P2rx6, Nrbf2

Down-regulated or lower (250):
Sdhaf2, Nectin2, Mphosph8, E2f2, Trappc13, Tmem248, Tnpo3, Katnal1, Amhr2, Fam185a, Trub2, Reck, Nckap1l, Znrd2, Tbl1xr1, Ppp1r7, Ube2o, Mapk6, Rhou, Mtfr1, Nutf2, Thada, Aifm1, Zng1, AI597479,
Hoxb3, Hspb1, Psmc4, Med19, Ppp1r12a, Cinp, Zfp57, Daxx, Slc7a5, Cd27, AI987944, Chn1, Rwdd4a, Rrp1, Abcf2, Gng5, Fmnl1, Nlrc5, Psmd12, Polg, Rock2, Gm14308, Tmppe, Ciao2a, Rps6ka2,
Npnt, Dnm1l, Nutf2-ps1, Nsfl1c, Sh3rf1, Dnajc7, Ssu72, Isca1, Iars1, Ube2r2, Colec10, Rhobtb1, Arhgap32, Ythdf3, Rptor, Pomgnt1, Osgepl1, Smarcc2, Wnk1, Glud1, Gm7666, Uspl1, Gm4631, Pdlim1, Lman1l,
Taldo1, Dhrs1, Etnk1, L3mbtl2, Ei24, Nipa2, Fam234b, Abhd13, Adrm1, Aldh4a1, Zfp830, Pafah1b2, Aif1l, Hmg20a, Apool, Ripor1, Vps54, Rnf14, Rabif, Eif2b3, Gm5620, Smyd2, Flii, Tmsb10b, Nudt15,
Zbtb33, Gmip, Egflam, B4galnt3, Fam177a2, Map1b, Cipc, Phb1, Adsl, Mtmr12, Rhbdd2, Rab14, Ufd1, Coq4, Tspan9, Hoxc12, Angptl2, Prelid3b, Ttc39b, Nabp1, Tubb2a, Gpsm1, Osgin2, Nckipsd, Myh10,
Pigl, Gmfb, Tmsb10, Pde10a, Cops8, Iqcb1, Eloa, Hibadh, Pou6f1, Tmem37, Tnks, Sipa1l1, Mark3, Mrps9, Mob1b, Kpna3, Selenot, Nlrc3, Trim8, Rrp12, Opn3, Rpgr, Ints14, Exoc8, Kctd9,
Sms, Camk2g, Bak1, Ccdc47, Pde12, Stmn4, Tomm34, Slf1, Hoxb4, Suclg2, Slc25a40, Rabggta, Fhl1, Kcmf1, Dera, Kpna4, Tmem245, Sgta, Mad1l1, Aimp2, Ssx2ip, Cnih4, Rtn4ip1, Bud13, Capns1,
Dynlt1b, Immt, Clock, Trak2, Psd3, Fh1, Rras2, Pars2, Gm10108, Cdk18, Cngb1, Metap1, Tead1, Ttll7, Sap30, Mob4, Cyb5b, Pgam5, Wdr55, Dbn1, Sms-ps, Thop1, Bop1, Nae1, Plekhj1,
Dnajc21, Dnajc17, Ints8, Rcc1l, Prkrip1, 1810055G02Rik, Pno1, Jam2, Slk, Capn2, Vdac2, Mapk8, Tmx2, Jmjd6, Map4k4, Ncs1, Dusp8, Dnajb14, Sharpin, 2410004B18Rik, Xpo4, Agps, Gnl2, Plagl2, Cyb5r4,
Ergic1, Rrn3, Zfp697, Lzic, Cacng2, Preb, Tead2, Optn, Larp4, Rab4a, Zmpste24, Rasl11b, Xrcc4, Nsmaf, Zbed4, Gdpd1, Ergic2, Patj, Eef1akmt1, Dus1l, Ttl, Tead4, Cdc27, Nptx1, Tmed5
